Organism: Homo sapiens
Source: Harmonizome dataset LINCS L1000 CMAP CRISPR Knockout Consensus Signatures
Set type: gene perturbation
Association: gene-gene associations by differential expression of gene A following perturbation of gene B
Measurement: gene expression by L1000 assay

Increased expression (249):
XPO7, KRT14, ID1, TRIM29, HK1, NEBL, CASK, CX3CL1, INSR, PBX3, MMP12, SIK1, GOLGA8A, TRPS1, PLPP3, POU2AF1, PCDH9, TFF1, CD320, RPS6KA2, HLA-DPA1, PTPRN2, LYPD3, SERPINA1, RGS5,
VWF, FASN, TMEM204, UGT2B28, CCN2, TBC1D1, RGCC, GRIA2, KMT2A, PSMC5, CSGALNACT1, KCNN4, PSD3, CDK5RAP3, PNISR, PNN, LUC7L3, SFN, PCK1, CD93, NFIB, BHLHE41, CCL21, ASPH, NASP,
UBR5, BGN, RRAGA, TP63, PIP, CIAO3, VPS51, TCF4, KYNU, MZB1, WDTC1, NTRK2, RASA4, SPARC, IMPDH2, ERG, CHN1, ARG2, MAGEA3, PRKCA, FBN2, PSMC3, PLXNA1, LRP4, CYFIP2,
ZNF185, CPT1A, DCXR, MYH11, SOX9, MCM7, GPD1L, SERPINB5, EEF1D, RABEP2, CTSZ, HMGB3, DLG5, NR3C2, APOLD1, ECPAS, MCAM, ADGRF5, RBM6, CXCL9, EPRS1, ANPEP, ZNF589, LIG1, KRT18,
ZDHHC6, CCL18, RCAN1, PDE4B, PRKDC, DDR2, SNX1, SLC25A37, FKBP5, PRPSAP1, CBX1, KRT6B, TNC, GABRE, CPE, DSP, ARHGEF40, POSTN, CSRP2, A2M, DMXL2, PRPF8, TNS3, HNRNPA2B1, AKR1B10,
WDR6, KRT17, SLC6A8, DDX5, CDC42EP3, ENPP2, TFDP1, HEY1, WDR7, GOLM1, FLT1, MAOA, MCM5, CYP2C9, TNS1, PHF10, TBL1XR1, SNRPA, GINS2, TCIM, FTSJ3, PDE2A, PASK, ACKR3, TUBB4B,
SDC1, RALB, ID3, ZC3H13, BOP1, CEACAM5, TUBB3, CHST15, PGD, BTG1, MTMR4, PLXND1, FOXO4, MSANTD2, CCT3, TBCD, ZBTB18, SELE, ANO1, COL4A2, SRSF4, POLG2, NCAPD3, NINL, ARL4A,
CDH5, GREM1, RIPOR1, ARID1A, NF1, C1QB, IVNS1ABP, GARS1, MAP7, SLC16A1, ACAA2, SELENOP, PLCG2, CCL19, RSAD1, ALDH5A1, PCGF2, TBC1D9, TEX2, PRPF6, FXYD6, TMSB15A, GRB14, NUDC, MYO5C,
PARP1, DNASE1L3, TMEM131L, POLE, CALD1, HSD17B4, SMTN, TEK, DSG3, PSMD11, HNRNPM, PAPSS1, SCGB2A2, MARCHF2, DSC2, HMG20B, PRRC2B, SRSF1, RAPSN, HMGCS2, CAPN6, CPSF1, CLIC3, UGDH, NTS,
ITPR2, EVA1B, RUFY3, EIF6, MMP2, BLNK, CTBP2, TIMELESS, COL6A1, ANKRD17, WWTR1, WASF2, LONP2, JADE3, CENPX, MCF2L, KRT16, HNRNPR, BAG6, PUM1, LGR4, SYNM, MGLL, ST6GAL1

Decreased expression (250):
DNAJA3, LCN2, IFI6, CHAC1, ARID4A, DHRS2, SLPI, IFITM1, CFB, IFI27, SLN, CXCL8, IFIT1, RHOBTB3, TFPI2, SERPINB2, CKM, PPBP, LGALS3BP, GATA6, CNTN1, TNNC1, RNF167, ATF3, C3,
S100A8, TNNT1, SCGB2A1, ADH1B, IFI44L, NAMPT, BST2, CX3CR1, ASS1, NVL, RASGRP1, PTGS2, ACTA1, ENC1, TPM4, PEG10, PNMA2, DLK1, ISG15, TSPAN8, MYL2, HTRA1, MBOAT7, CTSH, GAS7,
MYBPC2, FOLR1, CAMK2N1, AKAP8, MYL1, CLEC2B, KLHL41, SPON2, CCN3, TTN, WFDC2, CASP7, BEX3, HSPA1A, CITED2, NPY, MB, CRISP3, AK4, SNX3, SMPX, CYB5A, ABCA8, TNFSF10, WASL,
NIBAN1, MBL2, PRKAR2B, PPP1R1A, IFITM3, QPRT, TNNC2, RAD23B, IPO13, IGF2BP3, IFIT5, IFIT2, ARHGEF6, HSPA2, VTCN1, DEFA4, DDIT3, LTF, MICB, STAT1, AGT, ASCL1, CAPN3, ACTN2, CASP8,
G0S2, SIKE1, SST, KRAS, ANXA4, DKK1, XAF1, LAPTM4B, NRGN, MMP7, BIN1, ATP2A1, SPINK2, LYN, ARPC5, CHI3L1, HSPB8, HACD1, AHR, MEN1, LRRC17, MMP8, RGL1, CSRP3, COQ8A,
TMED5, GALNT1, NDUFA3, SP140L, MYOT, E2F2, MT3, PROM1, SLC2A10, GMPR, CEACAM8, TCEAL9, MYL11, ARF3, CILP, MYH2, TBCC, AMMECR1, CNPY3, EMX2, CRYAB, RGS4, HBD, ERBB4, IFIT3,
FUT8, CD46, LAMTOR5, UQCR11, TNFRSF12A, RTP4, CHI3L2, ME1, GPR37, SUMO1, AKR7A2, RSAD2, HERC5, CTBS, CEMIP, RNASE1, BEX1, MRPS10, BET1, HERC6, AMIGO2, BMP4, MOAP1, MYL12A, NEUROD1,
SEZ6L2, FABP5, COPS7A, ATP2B4, HOPX, TXNDC9, PYCARD, ARL6IP5, MX1, OLR1, RALA, ZNF91, MRPL57, TGFBR3, PTP4A1, ARG1, LIF, CHP1, SLC38A2, GPRC5A, AK1, CD55, RBFOX1, GALNT14, WT1,
EPHA4, TNNI1, LYPD1, LOX, MYBPC1, CDC42, SLC12A8, PADI2, PLAAT4, RAB5IF, IL1R1, HEXB, MAFF, CCND2, RAB33A, MYOZ2, DYNLT1, PDZK1IP1, GADD45A, HOMER2, TNNI2, ACSS3, DDX60, RAMP1, PTK2B,
SMPDL3A, IFITM2, NSG1, SP110, MVP, CARHSP1, LY96, ATP6V1E1, PLA2G2A, COG7, CST7, SERPINH1, LDB3, MYO1C, CTSG, OVGP1, COL4A5, PECR, LAT2, CTSD, SLC31A1, TRIAP1, DEFB1, EHHADH, GMFB

Set: GPR119
G protein-coupled receptor 119. This gene encodes a member of the rhodopsin subfamily of G-protein-coupled receptors that is expressed in the pancreas and gastrointestinal tract. The encoded protein is activated by lipid amides including lysophosphatidylcholine and oleoylethanolamide and may be involved in glucose homeostasis. This protein is a potential drug target in the treatment of type 2 diabetes.[provided by RefSeq, Jan 2010] (NCBI Entrez Gene Database, 139760)
Link: https://ncbi.nlm.nih.gov/gene/139760
